Organism: Rattus norvegicus
Source: Enrichr library Drug Perturbations from GEO
Set type: genes differentially expressed after treatment with a drug or compound
Resource: http://www.ncbi.nlm.nih.gov/geo/

Up-regulated or higher (222):
Rps15a, Rpl32, Rpl36a, Ecel1, Fau, Klk1, Rpl5, Rpl6, Rpsa, Rps9, Asic2, Thy1, Rps24, Ssr3, Srm, Aga, Tmem248, Cyb561d2, Chgb, Rps3a, LOC363306, Arf4, Jpt2, Rasd1, Slc17a6,
Cox7a2l, Atp1b3, Nupr1, C8h15orf61, Rps20, Fkbp10, Giot1, Bet1, Rpl14, Fat1, LOC100360491, Eef1a1, Tpt1, Rps21, Rps2-ps42, Praf2, LOC100910406, Rps23, Rplp0, LOC102556004, Arxes1, Rpl13a, Ufm1, App, Tmem258,
Tceal9, Olfml3, Rpl21, Cgref1, Rpl37a-ps12, Sec61b, Dap, Serf2, Hif1a, Itm2b, Kdelr3, Nme1, Bsg, Mt1a, Ssr2, Eef2, Rpl15, Gh1, Erlec1, Atp6ap1, Nucb2, Rps28, LOC501091, Pim3, Htra1,
Rps29, Snrpb, Rpl35, Krtcap2, Cox7b, Eny2, Gpx4, Rplp1, Ftl1, Rpl19, Rcn3, Eif5a, Tpd52l1, Ginm1, Rpl27a, S100a10, Tmem208, Rps27a, Galc, Cryl1, Ptprn, Rpl12, Rpl17, Vkorc1, Serp1,
Sec61g, Tmed4, Tspan13, Atp5f1e, Copz2, Chpf, Emb, Rps2, P4ha1, Hba-a3, Prl, Rps26, Bex2, Btg3, Rpl10, Pabpc1, Tent5a, Rpl18a, Impdh2, Arhgap24, Btg2, Ostc, Rps3, Rps7, Rps12,
Smco4, Rpl26, Rab3d, LOC100363838, Dusp1, Pdcd4, Tmem35a, Gsto1, Rpl31, Sar1a, Yipf5, LOC100362049, Sh3bgr, Gpx3, Arl1, Minar2, Pcsk2, Rpl29, Cryz, Adgre5, Vgf, LOC100912996, Sec13, S100g, Rpl11,
Arl6ip5, Snrpd2, Rps16, Kdelr2, Clptm1l, Rps18, Zfas1, Nr4a1, Sypl1, Rpl9, Fkbp11, Pabpc4, Cnpy2, Selenof, Nucb1, Creb3l1, Litaf, Slc7a7, Gas5, Rpl22, Tmed3, Rpl7a, Aldh18a1, Rheb, Elovl4,
Ttc13, Slc38a10, Tmem45a, Dhrs7, Rpl39l1, Rps17, Ndufa1, P3h3, Rpl38, Prdx4, Cope, Rpl4, Dusp26, Nme2, Spon1, Cdc50a, Selenom, Wnt4, Nudt7, Tmed2, Eef1g, Olfm1, Ppp1ca, Vopp1, LOC100909539,
Ssr4, Npdc1, Rpl24, Sdf4, Eef1b2, Rps10, Rps6, G6pd, Gal, Rps11, Ldha, Rps15, Nop56, Ifi27, Rpl8, Uba52, Cd63, Cst3, Guca2b, Ifi27l2a, Rpl23, Mif

Down-regulated or lower (378):
Acsl3, Actg1, Adamtsl4, Agtr1b, Alcam, Aldh1a1, Aldh3a2, Aldoa, Aldoc, Anxa2, Anxa5, Ap2m1, Apc2, Arl6, Armcx2, Atp1b1, Atp5f1a, Atp5f1b, Atp5f1c, Atp5mc3, Atp5pb, Atp5pf, Atp6ap2, Atp6v0e1, Atp6v1d,
Atp6v1f, Atp6v1h, Atxn7l3b, Bcap31, Bcas2, Bex4, Bhlhe41, Bnip3l, Bpnt1, Btg1, Grcc10, Calm1, Caly, Capn6, Capns1, Ccdc80, Ccnd2, Cct2, Cd74, Cdc50b, Cdhr1, Cdo1, Cetn2, Cfap36, Chchd10,
Chga, Chmp2a, Chmp5, Cipc, Cisd1, Clcn3, Clic1, Clstn1, Cltc, Clu, Cnbp, Cox8a, Cp, Crip2, Cstf2t, Ctbs, Ctnna1, Ctnnb1, Ctsh, Cyb5a, Dapl1, Dbp, Dcaf7, Dcn, Ddx39b,
Ddx5, Dlk1, Dnaja1, Dnaja2, Dnajb9, Dock11, Dpysl2, Dsp, Dynlrb1, Ece1, Echdc1, Emc2, Eno1, Epas1, Epcam, Epdr1, Erap1, Fam120a, Fam216a, Fbxo11, Fbxo3, Fshb, Fth1, Fundc1, Fus,
Gabra1, Gbe1, Gcsh, Gde1, Gdi1, Gnas, Got2, Gpha2, Gpm6a, Gprasp1, Gprasp2, Gsta1, Gsta4, Gstm1, Gstp1, H2az1, H3f3b, Hacd3, Hadhb, HBA1, Hbb-b1, Hexim1, Hey2, Hibadh, Hmgcs1,
Hmgn1, Hmgn2, Hmgn3, Hnrnpc, Hnrnph1, Hsd17b12, Hsdl2, Hsp90aa1, Hsp90ab1, Hspa5, Hspd1, Hsph1, Htatsf1, Idi1, Ifi44l, Igfbp5, Insig1, Itpr1, Khdrbs3, Klhl13, Klhl7, Lamp2, Lhb, Cyld, Peg3,
LOC100912727, LOC678880, Rbbp4, LOC683751, Cox6b1, Hbb-bt, Arln, Smim48, Map2k1, Matr3, Mdh1, Mdh2, Meis2, Mfsd6, Mgp, Mgst1, Mid1ip1, Mlf1, Mocs2, Mrfap1, Msantd4, Msh2, Msmo1, mt-Co1, mt-Co2,
mt-Nd2, Mt3, Mtch1, Mtmr6, Myh10, Myl12a, Myl6, Nalcn, Naxe, Nckap1, Ncoa1, Ndfip1, Ndn, Ndufa12, Ndufb9, Nnat, Npc2, Nptn, Nr1d2, Nr3c2, Nrsn1, Nsg2, Nucleolin, Nudc, Nudt11,
Ociad2, Ostf1, Paics, Pcdhga1, Pcp4, Pcsk1n, Pdap1, Pdcd5, Pdhb, Pebp1, Penk, Pfkp, Pgm5, Pgrmc1, Pitx2, Pkm, Plat, Plekhb1, Pls3, Pou1f1, Ppa1, Ppia, Ppp1r2, Ppp2cb, Ppp2r2b,
Prdx1, Prdx2, Prkar2b, Prpf8, Prss23, Psap, Psma1, Psma4, Psma5, Psma6, Psma7, Psmb2, Psmb3, Psmb4, Psmb7, Psmb9, Psmc2, Psmd2, Psmd6, Psme1, Psme2, Ptgds, Ptges3, Rab28, Rab3b,
Rab3gap1, Rad21, Ran, Rap1gap2, Rapgef4, Rarres1, Rbbp7, Rcan2, Rcn2, Reck, Resp18, Bmerb1, Prxl2a, Elapor1, C1h11orf58, Hpf1, Fmnl2, Rgs2, Rhob, Rnaset2, Rnf115, Rnf14, Rnf146, Rnh1, Rraga,
RT1-Ba, RT1-Da, Rtn1, S100a11, S100b, Sap18, Scg3, Sdc2, Sdcbp, Sdha, Sdhaf2, Sec11c, Selenok, Serbp1, Serinc1, Serinc3, Serpina3c, Serpinb6a, Serpini1, Set, Sh3bgrl, Six1, Six6, Skil, Skp1,
Slc22a17, Snx2, Sod1, Sorl1, Spryd7, Sptan1, Sptssa, Sri, Srp14, Stmn1, Stmn3, Stx7, Sub1, Sumo1, Sumo2, Sumo3, Supt5h, Sytl4, Taldo1, Tax1bp1, Tceal1, Tcp1, Tf, Timp1, Timp2,
Tmem130, Tmem14a, Tmem150c, Tmem176b, Tmsb4x, Tmsb15b2, Tmx3, Tmx4, Tppp3, Trappc1, Trim35, Tsc22d3, Tsen34, Tshb, Tspan3, Tspan6, Tuba1c, Tusc3, Twsg1, Txn1, Txnip, Uba1, Uba2, Uba3, Ubb,
Ube2e3, Uchl1, Ucp2, Ugdh, Ugp2, Uqcrb, Usp14, Vapa, Vcp, Vdac2, Vdac3, Vim, Vps11, Vps35, Vsnl1, Washc3, Wdr6, Ybx1, Yjefn3, Ywhab, Ywhae, Ywhah, Ywhaq, Zcchc12, Zcchc18,
Zdhhc20, Zfand6, Zwint

Gene set: diethylstilbestrol DB00255 rat GSE4028 sample 2717
Study: GSE4028
